Organism: Homo sapiens
Source: Harmonizome dataset Tahoe Therapeutics Tahoe 100M Perturbation Atlas
Set type: drug perturbation
Association: gene-drug perturbation associations by differential expression of gene following drug perturbation
Measurement: gene expression by RNA-seq

Increased expression (100):
ERRFI1, TXNRD1, HSPA5, HSP90B1, SPAG9, HSP90AB1, CANX, NPM1, AHNAK, RAI1, SLC38A2, EZR, TMSB4X, SLC4A7, CENPF, SET, PABPC1, ARHGAP5, ERO1A, YWHAE, EREG, JMJD1C, NAMPT, TOP2A, PDIA6,
SMG1, HSPA9, UAP1, PPP2R2A, HDLBP, WAC, OGA, XPO1, ANLN, ESYT2, GARS1, USP9X, FNIP1, TXNIP, YWHAQ, ARRDC3, TOP1, TRIO, NUP58, PGK1, DNAJC5, HNRNPU, MINDY2, TMEM41B, PLK2,
KDM3A, USP34, CKAP5, CSDE1, P4HA1, TPM3, EPRS1, KIF5B, CLTC, TAOK1, PRKDC, KPNB1, PJA2, FXR1, BZW1, UBR5, ITGB1, ANXA1, DSCAM, HSPD1, ADAM17, EEF1A1, MKI67, MACF1, STAG2,
BIRC2, RNMT, IPO7, PDIA3, CSNK1A1, BNIP3L, WDR43, SBF2, MATR3, ARL6IP1, TRA2A, MAP1LC3B, HSPA4, AP2B1, SBNO1, DYNC1H1, LRPPRC, ATP13A3, IBTK, RAD21, ADAM10, YME1L1, TNPO1, HSD17B12, KTN1

Decreased expression (100):
MT2A GAPDH VIM TMSB10 PSD3 TP63 NFAT5 IMMP2L FTL RPL35A WARS1 RPL23 ZDHHC14 HMGA1 CD44 STAT1 RIGI HSP90AA1 MT1E HLA-B CADM2 RPS19 SP100 SERPINE1 RPS6
RPLP1 RPS8 SEMA3A SERPINA3 PARP14 RPL28 POTEF RPLP2 PLSCR1 RPL31 DDX60L RNF213 EIF2AK2 TNFRSF6B IFI6 PODXL IFITM1 NT5E IFIH1 RPL36 RPL19 IFIT2 NPAS2 EEF2 CFLAR
GNGT1 ZC3HAV1 SLC25A37 HELZ2 TGM2 RPS12 LOC112694756 KMT2E DPYD RPL37A ACTG1 RASSF8 RPL27 RPS10 MT1X RAD51B PMP22 ANGPTL4 SEMA3C HLA-A PTPN12 RPS29 TPT1 RPL26 RPL12
SPRY4 RPS23 TRIM56 OAS3 CMIP SPIDR CFAP299 RPL34 PRDX1 ZNFX1 BCAR3 RPS24 BICD1 ECE1 S100A9 RPL36A S100A11 RPL9 RPL35 RPL38 RACK1 IFIT3 RPS17 SVIL SMURF1

Set: Phenylephrine (hydrochloride)_MIA PaCa-2
Phenylephrine (hydrochloride) perturbation in MIA PaCa-2 cell line (Tahoe Therapeutics)
